# Differentially Expressed Genes In The Liver Of 6 Mon HD Q140 Mice Vs Q20 GSE78273

Organism: Mus musculus
Source: Enrichr library HDSigDB Mouse 2021
Set type: gene signatures collected for Huntington's disease research
Resource: https://www.hdinhd.org/

Genes (69):
Rab20, Vps13d, Glud1, Pgap1, Abhd10, Rapgef2, Gskip, Rpgrip1, Elovl2, Hook1, Ubr5, Herc2, Tacc3, Pde4a, Hectd1, Prkaa2, Ubqln4, Pde3b, Ahctf1, Tfrc, Otud6b, Notch2, Dmxl1, Rassf7, Fam72a,
Nbeal1, Homer1, Pi4k2b, Stxbp5, Slc6a9, Ptprg, Kmt2c, Tulp4, Prss36, Itgav, Epb41l5, Crybg3, Slc17a2, Prr16, Dpp8, Eea1, Man1a2, Spaca6, Psd3, Pik3c2a, Adgra3, Fkbp9, Wwc1, Raph1, Slc9a1,
Arfgef1, Bhmt1b, Prkd2, Mkrn1, Nos3, Med12, Med14, Atrn, Nus1, Pcyox1, Tlk1, Pkp4, A1cf, Ubr2, Caln1, Atp13a3, Bag2, Mavs, Nsun4

Study: GSE78273
